CPC019 HT29 6H-BRD-K65404805-10.0
Homo sapiens, Enrichr library LINCS L1000 Chem Pert

Set type: genes differentially expressed after treatment with a drug or compound
Resource: https://clue.io/

Up-regulated or higher (28):
- ADAM23 (ADAM metallopeptidase domain 23)
- AKAP6 (A-kinase anchoring protein 6)
- AKR1C1 (aldo-keto reductase family 1 member C1)
- ALDH7A1 (aldehyde dehydrogenase 7 family member A1)
- ARFGAP1 (ARF GTPase activating protein 1)
- ARHGAP35 (Rho GTPase activating protein 35)
- ARMH3 (armadillo like helical domain containing 3)
- CACYBP (calcyclin binding protein)
- CASKIN2 (CASK interacting protein 2)
- CASP10 (caspase 10)
- CASP6 (caspase 6)
- CBFA2T2 (CBFA2/RUNX1 partner transcriptional co-repressor 2)
- CBX8 (chromobox 8)
- CDC14B (cell division cycle 14B)
- DECR2 (2,4-dienoyl-CoA reductase 2)
- DPF2 (double PHD fingers 2)
- DSG2 (desmoglein 2)
- FRZB (frizzled related protein)
- G6PC2 (glucose-6-phosphatase catalytic subunit 2)
- GAPDH (glyceraldehyde-3-phosphate dehydrogenase)
- GHRHR (growth hormone releasing hormone receptor)
- GYG2 (glycogenin 2)
- GYS1 (glycogen synthase 1)
- IFT81 (intraflagellar transport 81)
- IKBKB (inhibitor of nuclear factor kappa B kinase subunit beta)
- KIT (KIT proto-oncogene, receptor tyrosine kinase)
- MISP (mitotic spindle positioning)
- NOTCH1 (notch receptor 1)

Down-regulated or lower (8):
- AAK1 (AP2 associated kinase 1)
- BMP4 (bone morphogenetic protein 4)
- DNTTIP2 (deoxynucleotidyltransferase terminal interacting protein 2)
- KIF15 (kinesin family member 15)
- MAP2K5 (mitogen-activated protein kinase kinase 5)
- NR0B1 (nuclear receptor subfamily 0 group B member 1)
- NR0B2 (nuclear receptor subfamily 0 group B member 2)
- SH3BP5 (SH3 domain binding protein 5)
